CRCGN012_HEPG2_24H:L19
Homo sapiens, Harmonizome dataset Carcinogenome Chemical Perturbation Carcinogenicity Signatures

urea 42.0 um perturbation at 24 h in HEPG2 (Carcinogenome)

Set type: small molecule perturbation
Association: gene-small molecule perturbation associations by differential expression of gene following small molecule perturbation
Measurement: gene expression by L1000 assay

Increased expression (33):
- E2F2 (E2F transcription factor 2)
- PEX11A (peroxisomal biogenesis factor 11 alpha)
- MOK (MOK protein kinase)
- PPARG (peroxisome proliferator activated receptor gamma)
- NR1H2 (nuclear receptor subfamily 1 group H member 2)
- CYCS (cytochrome c, somatic)
- SYNE2 (spectrin repeat containing nuclear envelope protein 2)
- NOTCH1 (notch receptor 1)
- MINDY1 (MINDY lysine 48 deubiquitinase 1)
- NUDT9 (nudix hydrolase 9)
- MLLT11 (MLLT11 transcription factor 7 cofactor)
- PNKP (polynucleotide kinase 3'-phosphatase)
- LYN (LYN proto-oncogene, Src family tyrosine kinase)
- TXNL4B (thioredoxin like 4B)
- PRKCH (protein kinase C eta)
- INPP4B (inositol polyphosphate-4-phosphatase type II B)
- ABCC5 (ATP binding cassette subfamily C member 5)
- CCNF (cyclin F)
- HDGFL3 (HDGF like 3)
- NOSIP (nitric oxide synthase interacting protein)
- GSTM5 (glutathione S-transferase mu 5)
- EVL (Enah/Vasp-like)
- DENND5B (DENN domain containing 5B)
- CARMIL1 (capping protein regulator and myosin 1 linker 1)
- JADE3 (jade family PHD finger 3)
- RRS1 (regulator of ribosome synthesis 1)
- TBC1D12 (TBC1 domain family member 12)
- THSD7A (thrombospondin type 1 domain containing 7A)
- SLC75A1 (solute carrier family 75 member 1)
- TBP (TATA-box binding protein)
- HOXC6 (homeobox C6)
- USP13 (ubiquitin specific peptidase 13)
- MGAT4C (MGAT4 family member C)

Decreased expression (24):
- LDHD (lactate dehydrogenase D)
- LAP3 (leucine aminopeptidase 3)
- SMNDC1 (survival motor neuron domain containing 1)
- DNAJA3 (DnaJ heat shock protein family (Hsp40) member A3)
- DHRS7 (dehydrogenase/reductase 7)
- CNDP2 (carnosine dipeptidase 2)
- ADI1 (acireductone dioxygenase 1)
- HSD17B11 (hydroxysteroid 17-beta dehydrogenase 11)
- KDM3A (lysine demethylase 3A)
- PCNA (proliferating cell nuclear antigen)
- IARS2 (isoleucyl-tRNA synthetase 2, mitochondrial)
- ST6GALNAC2 (ST6 N-acetylgalactosaminide alpha-2,6-sialyltransferase 2)
- CCNB2 (cyclin B2)
- LYPLA1 (lysophospholipase 1)
- CCNH (cyclin H)
- VDAC1 (voltage dependent anion channel 1)
- DERA (deoxyribose-phosphate aldolase)
- TM9SF2 (transmembrane 9 superfamily member 2)
- SLC7A5 (solute carrier family 7 member 5)
- CASP7 (caspase 7)
- CRYZL1 (crystallin zeta like 1)
- ITGB1BP1 (integrin subunit beta 1 binding protein 1)
- CPNE3 (copine 3)
- CLTC (clathrin heavy chain)
